Organism: Homo sapiens
Source: Harmonizome dataset Tahoe Therapeutics Tahoe 100M Perturbation Atlas
Set type: drug perturbation
Association: gene-drug perturbation associations by differential expression of gene following drug perturbation
Measurement: gene expression by RNA-seq

Increased expression (100):
- GPRC5A (G protein-coupled receptor class C group 5 member A)
- LAMB3 (laminin subunit beta 3)
- EZR (ezrin)
- MACF1 (microtubule actin crosslinking factor 1)
- PABPC1 (poly(A) binding protein cytoplasmic 1)
- MYH9 (myosin heavy chain 9)
- TRIO (trio Rho guanine nucleotide exchange factor)
- NAV2 (neuron navigator 2)
- KRT17 (keratin 17)
- KRT18 (keratin 18)
- PHLDB2 (pleckstrin homology like domain family B member 2)
- FAM3C (FAM3 metabolism regulating signaling molecule C)
- DSCAM (DS cell adhesion molecule)
- HUWE1 (HECT, UBA and WWE domain containing E3 ubiquitin protein ligase 1)
- RUNX1 (RUNX family transcription factor 1)
- MAL2 (mal, T cell differentiation protein 2)
- SMAD3 (SMAD family member 3)
- ANLN (anillin, actin binding protein)
- KRT8 (keratin 8)
- VEGFA (vascular endothelial growth factor A)
- HNRNPA1 (heterogeneous nuclear ribonucleoprotein A1)
- ARRDC3 (arrestin domain containing 3)
- TGM2 (transglutaminase 2)
- ANXA2 (annexin A2)
- BHLHE40 (basic helix-loop-helix family member e40)
- MBNL2 (muscleblind like splicing regulator 2)
- AFDN (afadin, adherens junction formation factor)
- MKI67 (marker of proliferation Ki-67)
- CANX (calnexin)
- ERRFI1 (ERBB receptor feedback inhibitor 1)
- FNDC3B (fibronectin type III domain containing 3B)
- OGA (O-GlcNAcase)
- ITGA2 (integrin subunit alpha 2)
- EEF2 (eukaryotic translation elongation factor 2)
- TNIP1 (TNFAIP3 interacting protein 1)
- ARHGAP29 (Rho GTPase activating protein 29)
- DCBLD2 (discoidin, CUB and LCCL domain containing 2)
- TSC22D2 (TSC22 domain family member 2)
- HIF1A (hypoxia inducible factor 1 subunit alpha)
- HSP90B1 (heat shock protein 90 beta family member 1)
- WWC1 (WW and C2 domain containing 1)
- LAMC2 (laminin subunit gamma 2)
- ITGB1 (integrin subunit beta 1)
- MED15 (mediator complex subunit 15)
- PLEC (plectin)
- XPO1 (exportin 1)
- UBR5 (ubiquitin protein ligase E3 component n-recognin 5)
- EPS8 (EGFR pathway substrate 8, signaling adaptor)
- MYOF (myoferlin)
- FLNB (filamin B)
- ECT2 (epithelial cell transforming 2)
- PTPN14 (protein tyrosine phosphatase non-receptor type 14)
- UBE2H (ubiquitin conjugating enzyme E2 H)
- NCEH1 (neutral cholesterol ester hydrolase 1)
- ETS1 (ETS proto-oncogene 1, transcription factor)
- ARHGEF28 (Rho guanine nucleotide exchange factor 28)
- FOSL1 (FOS like 1, AP-1 transcription factor subunit)
- DIAPH3 (diaphanous related formin 3)
- OSBPL3 (oxysterol binding protein like 3)
- APP (amyloid beta precursor protein)
- TOP2A (DNA topoisomerase II alpha)
- NUMA1 (nuclear mitotic apparatus protein 1)
- NRIP1 (nuclear receptor interacting protein 1)
- DLG1 (discs large MAGUK scaffold protein 1)
- MAP4K4 (mitogen-activated protein kinase kinase kinase kinase 4)
- CALR (calreticulin)
- EEF1A1 (eukaryotic translation elongation factor 1 alpha 1)
- GOLGA4 (golgin A4)
- UGCG (UDP-glucose ceramide glucosyltransferase)
- PHC3 (polyhomeotic homolog 3)
- BCAR3 (BCAR3 adaptor protein, NSP family member)
- CTNND1 (catenin delta 1)
- LOC112694756 (uncharaterized LOC112694756)
- SPTBN1 (spectrin beta, non-erythrocytic 1)
- TNFRSF21 (TNF receptor superfamily member 21)
- CKAP5 (cytoskeleton associated protein 5)
- UBA6 (ubiquitin like modifier activating enzyme 6)
- NEDD4L (NEDD4 like E3 ubiquitin protein ligase)
- SHROOM3 (shroom family member 3)
- AKT3 (AKT serine/threonine kinase 3)
- SMURF2 (SMAD specific E3 ubiquitin protein ligase 2)
- MYO6 (myosin VI)
- HMGB2 (high mobility group box 2)
- APLP2 (amyloid beta precursor like protein 2)
- IL1RAP (interleukin 1 receptor accessory protein)
- DSPP (dentin sialophosphoprotein)
- RNF19A (ring finger protein 19A, RBR E3 ubiquitin protein ligase)
- ASAP2 (ArfGAP with SH3 domain, ankyrin repeat and PH domain 2)
- ARHGEF12 (Rho guanine nucleotide exchange factor 12)
- EHF (ETS homologous factor)
- FGD4 (FYVE, RhoGEF and PH domain containing 4)
- ATP13A3 (ATPase 13A3)
- SLTM (SAFB like transcription modulator)
- JMJD1C (jumonji domain containing 1C)
- IGF2BP2 (insulin like growth factor 2 mRNA binding protein 2)
- CLIP4 (CAP-Gly domain containing linker protein family member 4)
- ZFAND3 (zinc finger AN1-type containing 3)
- NDRG1 (N-myc downstream regulated 1)
- IL6ST (interleukin 6 cytokine family signal transducer)
- FRMD6 (FERM domain containing 6)

Decreased expression (100):
- TPT1 (tumor protein, translationally-controlled 1)
- RPL35A (ribosomal protein L35a)
- PTMA (prothymosin alpha)
- RPS6 (ribosomal protein S6)
- TMSB10 (thymosin beta 10)
- RPS8 (ribosomal protein S8)
- ACTG1 (actin gamma 1)
- GAPDH (glyceraldehyde-3-phosphate dehydrogenase)
- RPL31 (ribosomal protein L31)
- RPS29 (ribosomal protein S29)
- FTL (ferritin light chain)
- PARP14 (poly(ADP-ribose) polymerase family member 14)
- RPL37A (ribosomal protein L37a)
- RPS13 (ribosomal protein S13)
- RPL23 (ribosomal protein L23)
- RPLP1 (ribosomal protein lateral stalk subunit P1)
- HSP90AA1 (heat shock protein 90 alpha family class A member 1)
- INTS6 (integrator complex subunit 6)
- HMGA1 (high mobility group AT-hook 1)
- HLA-B (major histocompatibility complex, class I, B)
- RPS19 (ribosomal protein S19)
- RPS27A (ribosomal protein S27a)
- IFI27 (interferon alpha inducible protein 27)
- RPS23 (ribosomal protein S23)
- RPS25 (ribosomal protein S25)
- RPS3 (ribosomal protein S3)
- RPS24 (ribosomal protein S24)
- RPL37 (ribosomal protein L37)
- RPL34 (ribosomal protein L34)
- ZSWIM6 (zinc finger SWIM-type containing 6)
- RPL19 (ribosomal protein L19)
- RPL28 (ribosomal protein L28)
- RPL12 (ribosomal protein L12)
- RPL36A (ribosomal protein L36a)
- RNF213 (ring finger protein 213)
- RPS21 (ribosomal protein S21)
- RPLP2 (ribosomal protein lateral stalk subunit P2)
- SOX4 (SRY-box transcription factor 4)
- RPS14 (ribosomal protein S14)
- IFIH1 (interferon induced with helicase C domain 1)
- WFDC2 (WAP four-disulfide core domain 2)
- RPL38 (ribosomal protein L38)
- SQSTM1 (sequestosome 1)
- RPS15 (ribosomal protein S15)
- RPL36 (ribosomal protein L36)
- RPL9 (ribosomal protein L9)
- TPM4 (tropomyosin 4)
- RPS16 (ribosomal protein S16)
- IFITM3 (interferon induced transmembrane protein 3)
- RPS17 (ribosomal protein S17)
- ZBTB20 (zinc finger and BTB domain containing 20)
- RPL7A (ribosomal protein L7a)
- IFITM1 (interferon induced transmembrane protein 1)
- TNFSF10 (TNF superfamily member 10)
- SP100 (SP100 nuclear body protein)
- RPS12 (ribosomal protein S12)
- RPL26 (ribosomal protein L26)
- HLA-E (major histocompatibility complex, class I, E)
- ZC3HAV1 (zinc finger CCCH-type containing, antiviral 1)
- FN1 (fibronectin 1)
- HLA-A (major histocompatibility complex, class I, A)
- SYT14 (synaptotagmin 14)
- LOC102724023 (glutamine amidotransferase class 1 domain containing 3B)
- MAP3K13 (mitogen-activated protein kinase kinase kinase 13)
- MX2 (MX dynamin like GTPase 2)
- EIF1 (eukaryotic translation initiation factor 1)
- LMO7 (LIM domain 7)
- RPL11 (ribosomal protein L11)
- HERC4 (HECT and RLD domain containing E3 ubiquitin protein ligase 4)
- IFIT3 (interferon induced protein with tetratricopeptide repeats 3)
- RPS11 (ribosomal protein S11)
- RPL10A (ribosomal protein L10a)
- RIGI (RNA sensor RIG-I)
- RPL15 (ribosomal protein L15)
- RPS27 (ribosomal protein S27)
- RPL27 (ribosomal protein L27)
- HLA-C (major histocompatibility complex, class I, C)
- RPS20 (ribosomal protein S20)
- RAB11FIP1 (RAB11 family interacting protein 1)
- EIF2AK2 (eukaryotic translation initiation factor 2 alpha kinase 2)
- RPS10 (ribosomal protein S10)
- RPS5 (ribosomal protein S5)
- IFI6 (interferon alpha inducible protein 6)
- RPL5 (ribosomal protein L5)
- GNAS (GNAS complex locus)
- YWHAB (tyrosine 3-monooxygenase/tryptophan 5-monooxygenase activation protein beta)
- RPL13A (ribosomal protein L13a)
- RSAD2 (radical S-adenosyl methionine domain containing 2)
- S100A6 (S100 calcium binding protein A6)
- IGFBP3 (insulin like growth factor binding protein 3)
- N4BP2L2 (NEDD4 binding protein 2 like 2)
- SULF2 (sulfatase 2)
- CCND1 (cyclin D1)
- DNAJA1 (DnaJ heat shock protein family (Hsp40) member A1)
- RPL32 (ribosomal protein L32)
- LRRC23 (leucine rich repeat containing 23)
- MX1 (MX dynamin like GTPase 1)
- TIMP2 (TIMP metallopeptidase inhibitor 2)
- UQCRB (ubiquinol-cytochrome c reductase binding protein)
- RPL8 (ribosomal protein L8)

Gene set: Cyclosporin A_Panc 03.27
Cyclosporin A perturbation in Panc 03.27 cell line (Tahoe Therapeutics)
